Organism: Homo sapiens
Source: Harmonizome dataset LINCS L1000 CMAP CRISPR Knockout Consensus Signatures
Set type: gene perturbation
Association: gene-gene associations by differential expression of gene A following perturbation of gene B
Measurement: gene expression by L1000 assay

Increased expression (249):
CASP10, HMGCS1, XIC, CXCL13, RGS5, RTN2, HSPA6, TXNDC9, CXCL14, DNAJB9, MAF, DNAJA3, CKS2, BAG3, PRKAR2B, FGF13, DUSP5, PCLAF, S100A7, TOX3, EVI2A, MAFB, TCEAL9, TENT5C, ASCL1,
SLC25A46, MIR22HG, S100P, PWP1, CCP110, NUSAP1, GREM1, STC1, VAMP7, BASP1, PLK2, SMPDL3A, HSPB8, ADGRF5, LAGE3, S100A8, LIMCH1, BEX4, LMO3, IL6ST, ARMCX3, LRP4, CCDC86, RAB5A, MYDGF,
DEFB4A, SULT1C2, AKAP8, DIO2, NPY1R, COMMD3, ISG20, AKAP12, UQCRQ, KCNJ15, MITF, BAG2, COX7B, MNAT1, IGF1, POLE2, PSMD10, PLK1, CXCL8, JPT1, LGALS13, STOM, PTTG1, GPRC5A, PPBP,
PRIM1, PAM16, HILPDA, GULP1, S100A9, TBC1D9, PLXNC1, ACP5, CENPU, HTR2B, GTPBP8, MAGEA3, SSX1, PLN, PLAAT3, GTF2H2B, CTNNAL1, FABP4, GAL, NDUFB3, NVL, FADS1, MAOA, PLS1, S100A12,
TSC22D2, UBE2E1, TMC5, FCGR3B, GPC4, LTF, TBX3, SALL1, PXMP4, AXIN1, FRZB, MPDZ, UQCR11, MRPS33, GZMK, ARPP19, RAPGEF5, CLC, CRYAB, RAB9A, MCOLN1, CEACAM5, RPL26L1, VCAN, TUBB2A,
SEC61B, RNF167, DLL3, DDIT3, TM4SF4, NQO2, RAD23B, CYTIP, CORO1C, LST1, PIM2, PDZK1IP1, NDUFA6, CD3D, DUOX2, CGA, WASHC3, TFPI, COQ10B, RBX1, TSPAN1, PLA2G2D, RAB4A, RGS2, HEY1,
DHRS9, MME, ATF3, CCNB1, HSD17B7, CITED2, PRDX3, ATG3, STK26, ANOS1, HOPX, DNAJC1, HBD, CD55, TDG, RAB32, COL15A1, FASN, ARMCX6, TIMM13, RNASE3, CLIC2, VNN2, SH2B2, LDAF1,
SDF2L1, ARPC3, CD36, AIM2, CRY1, GTF2B, ADM, NDUFAB1, RPS27L, PLIN2, ENTPD1, PLPP1, ABHD4, TARS1, PLXDC1, MS4A1, APLNR, ISCU, POLR3K, STX3, BMI1, SAT1, ATP6V1D, MAMLD1, BEX3,
SLC25A14, LGALS2, GMFG, ZDHHC11, DLEU1, CD2, HSPA14, CASP9, CRELD2, GCNT3, WAC, PSMA5, SF3A2, SP110, SEMA4A, PIP4K2A, CD86, NR2F2, GZMA, DCTN6, KCNJ16, ARMCX1, GTPBP2, NTS, ABCG2,
H2BC5, MRPS2, NANOG, LPAR1, G3BP1, AFF1, LYZ, SRPRB, CCDC47, SIGLEC15, PRG2, QKI, SERPINB8, UGCG, NFAT5, PNO1, SLC30A1, SAMD4A, TRIB2, REG1A, ATP5MJ, AQP3, SSR4, SUB1

Decreased expression (249):
KRT19, SORL1, ALB, KRT14, AUTS2, ANPEP, AKR1C2, KRT5, APLP2, RPS4Y1, IGFBP2, IGFBP6, CHEK1, SNAP25, CHI3L1, MMP7, EIF1AY, AZGP1, MUC16, DSP, ALDH1A1, C14orf132, SERPINA5, CRYBG1, APOA2,
AKR1C3, AKR1C1, H1-0, SEMA3C, CD9, CDH1, LAMB3, IFITM3, HLA-DPA1, TM4SF1, TACSTD2, VSNL1, DLK1, KRT18, SCGB2A1, APOA1, SERPINA1, PUF60, ZFP36L1, WT1, S100A2, NDP, POLR2D, STMN2, DDX3Y,
IGFBP4, GPC3, C1RL, ITGA5, AHSG, PRUNE2, HLA-F, GGH, AHNAK2, LGALS3, UGDH, CD99, FABP1, IFITM2, DHRS2, CTSZ, EPB41L4B, TBC1D16, COL1A2, KDM5D, ATP1A1, SIRT3, RPIA, ADD3, PCP4,
FGG, SRD5A1, AREG, MB, IL1R1, MEIS1, BTBD3, TTR, KRT15, COQ8A, PENK, C2CD5, PERP, HLA-B, CACNA2D2, KRT8, STK10, TPM2, PEG3, USP9Y, AFP, SRPRA, ENG, RECQL, ANO1,
LSM5, SYNM, ANG, CMAS, PRSS3, SERPINA7, GAS6, FOLR1, AMBP, PCCA, APOB, CMTM6, VTN, MGP, SPINK1, CRP, DCPS, HAMP, PKP2, SERPINA6, GAS1, HLA-C, SFRP1, MYBL1, FKBP5,
MLF2, ITGA6, FEZ1, FBXO21, IL1A, SERPIND1, TPBG, PROM1, EMX2, TRIM29, SERPINA3, SLPI, CDR1, ATP11B, ABHD2, IL1R2, MXRA7, SRPX, TGFBR2, LEFTY1, HAT1, SYNE3, MSLN, IL7, SPATA20,
GBA1LP, GCG, IGFBP1, MGAT4B, GLS2, PEG10, IL10RB, AHCYL1, ACSL5, NQO1, HMGCS2, MET, SH3YL1, LGALS4, PTDSS1, KRT23, IGF2BP3, PCK1, RTN1, IREB2, TTC3, IGLL1, CPA1, ST14, KRT17,
ROCK2, NBL1, UXS1, ZMIZ1, SCG5, TMEM106C, SCNN1A, TP53I3, CFTR, SLC7A11, PPP2R1B, EMP1, APOC3, INPP5A, KCTD12, GNAO1, NR2F1, ITPK1, NUCKS1, SLC20A1, ALDH1A3, MPZL2, RAD51AP1, EPHX1, SNX7,
FOCAD, ANKRD27, AOC1, S100A10, TAGLN, UGT2B17, TNFRSF1A, CBS, ASRGL1, APH1A, B4GALT5, COL6A1, ESM1, NUP160, ANXA4, ITIH2, TMPRSS4, FGF9, SPON1, AUP1, STC2, WNK1, GAS2, PAPSS1, AGXT,
TGFBR3, ERAP1, PTGER4, MICAL3, LTBP2, STEAP1, UGT2A3, SMARCA2, KCNK3, SOX9, MEN1, TNNC1, PLA2G1B, CYB561, SST, AGT, APMAP, HPGD, POU4F1, GPR161, ITGBL1, COPS7A, GTF2I, TM7SF3

Gene list: FZD4
frizzled class receptor 4. This gene is a member of the frizzled gene family. Members of this family encode seven-transmembrane domain proteins that are receptors for the Wingless type MMTV integration site family of signaling proteins. Most frizzled receptors are coupled to the beta-catenin canonical signaling pathway. This protein may play a role as a positive regulator of the Wingless type MMTV integration site signaling pathway. A transcript variant retaining intronic sequence and encoding a shorter isoform has been described, however, its expression is not supported by other experimental evidence. [provided by RefSeq, Jul 2008] (NCBI Entrez Gene Database, 8322)
Link: https://ncbi.nlm.nih.gov/gene/8322
